Organism: Homo sapiens
Source: Enrichr library HDSigDB Human 2021
Set type: gene signatures collected for Huntington's disease research
Resource: https://www.hdinhd.org/

Genes (57):
H2AC4, ACTG1, SPINDOC, SLC35A1, SLC25A13, THEM4, SMYD3, ATP5MGL, PANK1, H2AC12, SLITRK1, ZFPM2, ITIH2, GTPBP1, CARMIL1, DPY30, DALRD3, EDEM2, TMEFF2, L2HGDH, ZC3H7A, CA12, H2AC8, TMF1, MTSS2,
PI4K2B, ITIH5, DUSP14, SOCS6, VANGL1, DAPK1, ATP5MG, SMC1B, MYL6, MAP1LC3B, PCDHGA12, PELI1, ALG14, MAPK11, MT-CO2, NEXMIF, GEMIN5, SCYL3, NMD3, USP12, RBM26, KYAT1, MAP1LC3B2, OCIAD1, H2AC7,
MIPEP, ZNF593, MT-ND4, EXOSC5, BMP6, HBE1, TCF12

Set: Up-regulated Soluble Proteins In Cerebellum Of 5 Wk R6/2 Mice PXD004973
